CPC005 A375 24H-liothyronine (l- isomer) sodium-10.0
Homo sapiens, Enrichr library LINCS L1000 Chem Pert

Set type: genes differentially expressed after treatment with a drug or compound
Resource: https://clue.io/

Up-regulated or higher (34):
- ZWILCH (zwilch kinetochore protein)
- ADAMTS7 (ADAM metallopeptidase with thrombospondin type 1 motif 7)
- ZWINT (ZW10 interacting kinetochore protein)
- PGRMC1 (progesterone receptor membrane component 1)
- ZNF83 (zinc finger protein 83)
- ARHGAP19 (Rho GTPase activating protein 19)
- PIK3R3 (phosphoinositide-3-kinase regulatory subunit 3)
- TALDO1 (transaldolase 1)
- STK10 (serine/threonine kinase 10)
- AKT1 (AKT serine/threonine kinase 1)
- KDM4B (lysine demethylase 4B)
- ASGR2 (asialoglycoprotein receptor 2)
- APPBP2 (amyloid beta precursor protein binding protein 2)
- ITGA4 (integrin subunit alpha 4)
- TANC2 (tetratricopeptide repeat, ankyrin repeat and coiled-coil containing 2)
- ATF1 (activating transcription factor 1)
- AMDHD2 (amidohydrolase domain containing 2)
- HNRNPH3 (heterogeneous nuclear ribonucleoprotein H3)
- DPT (dermatopontin)
- WASHC3 (WASH complex subunit 3)
- CAD (carbamoyl-phosphate synthetase 2, aspartate transcarbamylase, and dihydroorotase)
- HIP1R (huntingtin interacting protein 1 related)
- GGA2 (golgi associated, gamma adaptin ear containing, ARF binding protein 2)
- EPRS1 (glutamyl-prolyl-tRNA synthetase 1)
- HNRNPL (heterogeneous nuclear ribonucleoprotein L)
- NOP14-AS1 (NOP14 antisense RNA 1)
- CDKN2D (cyclin dependent kinase inhibitor 2D)
- CACNA1I (calcium voltage-gated channel subunit alpha1 I)
- FAM149B1 (family with sequence similarity 149 member B1)
- BICD2 (BICD cargo adaptor 2)
- CEP97 (centrosomal protein 97)
- BNC2 (basonuclin zinc finger protein 2)
- DBH (dopamine beta-hydroxylase)
- BBS9 (Bardet-Biedl syndrome 9)

Down-regulated or lower (57):
ABCA5 ABCA6 ABHD2 ADAP1 ADI1 ADRB3 ALDH6A1 ANKRD2 AP2S1 AP3S2 APLNR ARHGAP25 ATF5 AURKA B4GALT1 BBS10 BBS7 BLOC1S1 C19orf53 CCDC25 CCDC33 CCDC40 CCL19 CDV3 CEP68
CMPK1 COL10A1 CPNE3 CPNE6 CPS1 CRISP1 DCP1A DCPS DHRS2 DLEC1 DRAP1 ERG ETF1 GNL3L GZMK HESX1 HTR3A ISL1 ITGA2B MIA2 MTCL1 MVB12B NPBWR2 NRSN2 NRTN
OPLAH OR7C1 PLXND1 PNLIPRP2 RARB ZNF10 ZPBP
